Set: AE-73-KX58_10uM
Species: Homo sapiens
Database: Harmonizome dataset NIBR DRUG-seq U2OS MoA Box Gene Expression Profiles
Description: Dose=10uM, Lubiprostone, ClC-2 Channel Activators targeting CLCN2 (Novartis, 157920)
Link: https://pubchem.ncbi.nlm.nih.gov/compound/157920
Set type: drug perturbation
Association: gene-drug perturbation associations by differential expression of gene following drug perturbation
Measurement: gene expression by RNA-seq

Increased expression (16):
- RPS14 (ribosomal protein S14)
- RPL38 (ribosomal protein L38)
- RPL37A (ribosomal protein L37a)
- RPS29 (ribosomal protein S29)
- RPS21 (ribosomal protein S21)
- RPLP2 (ribosomal protein lateral stalk subunit P2)
- HLF (HLF transcription factor, PAR bZIP family member)
- RPS27 (ribosomal protein S27)
- NDUFA9 (NADH:ubiquinone oxidoreductase subunit A9)
- UQCR11 (ubiquinol-cytochrome c reductase, complex III subunit XI)
- CCT7 (chaperonin containing TCP1 subunit 7)
- COX6A1 (cytochrome c oxidase subunit 6A1)
- RPLP1 (ribosomal protein lateral stalk subunit P1)
- NDUFB10 (NADH:ubiquinone oxidoreductase subunit B10)
- C19orf33 (chromosome 19 open reading frame 33)
- COX8A (cytochrome c oxidase subunit 8A)

Decreased expression (1):
SLC35D2
